Organism: Homo sapiens
Source: Enrichr library RNAseq Automatic GEO Signatures Human
Set type: genes differentially expressed between conditions of a GEO RNA-seq study

Up-regulated or higher (250):
NDRG4, PACSIN1, SLC16A2, TBXAS1, AGK, HES2, ADGRF4, CCDC136, MTNAP1, CDC42EP5, ERCC8, LCLAT1, ATP1A3, IFIH1, PCDHGA3, COL15A1, DUOX1, SPATA20, TESC, SYT8, CYP2U1, NGFR, GAMT, FAAH, ALG6,
GINS4, PLCH2, CACNG7, DHRS4L2, GPRIN2, SRRM3, ABHD14A-ACY1, SH3PXD2A, MUC4, SHISA4, BCO1, EEF1A2, SARDH, MTCL2, COL18A1, RADIL, C3orf18, DUOXA1, ACTL10, ALDH3A1, ALDH3B1, RHPN1, RAB37, FCGRT, CCDC24,
IRF5, JAG1, CPT1A, HID1, PLAAT5, TMEM14A, EPN3, IRF2BPL, PMEL, AIM2, RP11-385D13.1, IFT46, CPT1C, RCOR1, EPB41L1, RNFT2, ETFB, SDSL, SCARA5, APLP1, HOXC4, TMEM25, PTGES3L-AARSD1, LRRC15, RASA4,
CACNG6, PDGFRL, SMIM14, PORCN, COPZ2, IL1B, NYAP1, ACE, SCNN1A, IPCEF1, RASGRP2, REEP6, PKP1, ASAP3, C4A, GJA3, RABAC1, SLC1A7, KIFC2, THBS3, ADAMTS14, DCAF16, PLCD1, SLX1B, MATK,
TFF2, PDK4, KIF7, FBXO44, PLTP, MAGED1, PITPNM3, RP11-903H12.5, CSPG4, PRCD, AQP1, AZU1, SPMIP4, LRRN3, CD38, RASGRF1, ABCA2, SKIC2, TCP11L2, FCHO1, RDM1, RTBDN, OPRL1, TMEM184C, MBOAT2,
LRP1, C12orf57, SPON2, CEMIP, SPEG, AMN, C1QTNF5, TM7SF2, HEYL, CALD1, ZNF114, CCDC190, DDX60, SSC5D, SPSB2, PTPRS, FMO4, PHOSPHO1, GFAP, MATN2, OTUD6B, CDK18, SHTN1, ANXA8, ICAM4,
SEMA3B, DND1, CCN3, RP11-181C21.4, KCNJ12, CBARP, L1CAM, EFNB3, FKBP10, ZNF385B, ARHGEF40, AARD, LRRC58, SUSD2, DAZAP2, TTYH2, PTPN6, TRPV4, GKN2, MAGED4, VSIG10L, TNS4, PTK6, IGFBP1, RBM18,
CYGB, BMERB1, VAV2, SALL2, EFEMP2, COL7A1, IGFBP3, LGALS12, SPTBN4, CALHM5, KREMEN1, DNAH17, MYO15B, RP11-123K3.4, SOX21, ICAM5, ARHGEF25, NFATC1, RNF224, AHNAK2, ZDHHC24, ZNF468, GINS1, TRIM35, ATP2A3,
PALM, MRAS, ISG15, PNMA2, ADGRG2, GBA1, BCAN, TUB, REEP2, LEFTY1, PSG5, FBLIM1, BRSK2, FAM216A, CA11, ADAMTS13, MEGF6, TMEM121, NOX5, GNG7, RBL2, ATOH8, PLEKHG4B, SLCO4A1, HR,
GAS7, SPDYE9, PTK7, DBH, ARMCX2, KREMEN2, FBXL9P, ACOX2, PREX1, BORCS7, P2RX6, SLC67A1, B4GALNT4, PDLIM5, MEX3C, KCNJ5-AS1, CCDC74A, SPMIP8, BMP4, MAGED4B, PLEKHB1, GYG2, SOX4, LANCL1, EHD3

Down-regulated or lower (250):
PPT1, ZFYVE9, STX3, RFFL, TES, SFXN1, MTMR2, TMCC1, MTHFD1L, BPGM, CLN8, RFTN1, COIL, RBMS2, COL27A1, FIGN, RMND5A, C1orf198, ARID3B, HIC2, VAPB, DCP2, SEMA7A, GPAT3, SRPRB,
DHX33, ANKRD33B, UAP1, PANK3, SKP2, MAP2K4, SMS, LBR, ALDH9A1, FEM1C, GALNT3, ERC1, ARG2, RNF38, PHLPP2, MATCAP2, GLS, JARID2, ATXN1L, IL31RA, FRAT2, FAM222B, DAAM1, DICER1, BTBD3,
SIAH2, HCN4, PUDP, PPP2R1B, SCML2, CDKN1B, ANKRD13B, RCE1, VCF1, RPIA, CFAP45, LIPH, CCNF, CDK6, SH3D19, FERMT2, RGMB, MYLIP, CHFR, NIBAN1, TMEM236, FZD5, HMGA2, HOXD1, TGFBR2,
KIAA1549, STK40, SMARCC1, C3orf52, PBX3, PDE7A, AQP11, CCNJL, RCC2, ZDHHC18, HIPK2, BRWD3, HMGCR, MYZAP, C19orf47, AGAP1, DUSP5, NRBP1, PRPF38A, EIF4EBP2, CAPN15, ARID3A, YBX3, ATP6V1G1, CERK,
RUBCN, USP31, PRPS1, TBCCD1, GATAD2A, RIT1, FAM135A, FNDC3B, TNFRSF10A, TNRC6B, MTMR12, CDV3, TNFRSF11B, HAUS8, PEDS1, GLRB, TAF5, TEAD4, CNN2, ZFHX3, MCRIP1, TNFSF18, DUSP16, HIVEP3, PTPN14,
CCNY, HYCC2, TNRC6C, PLCL2, MINK1, AVL9, SOCS3, MAPRE1, TRIB2, C2CD2, ZCCHC3, MTUS1, ETS1, PEX13, USP44, FBXO10, CDC25A, FRRS1, ANO6, POU2F2, STXBP6, FGD6, SMARCD1, NUP160, TBL1X,
PRKAR2A, ATL3, LMBR1L, KCTD14, RIMS2, TTC9, CHAC1, MFHAS1, GRAMD2B, BCAT2, FBXW7, CDC42SE2, COL1A1, LDLR, MPZL3, PPP1R15B, FRMD4A, XPNPEP1, CCNJ, YWHAG, PRUNE1, TPRG1L, ELF2, ADAM17, GPR157,
ATXN1, DOT1L, CILK1, LIMK1, EI24, RGS10, CH17-5A7.1, ACVR2B, WDFY3, SLC31A1, STAT3, DUS1L, FEN1, PITPNM2, TLNRD1, DYRK2, DNAJB9, MBD6, FBXO45, C8orf58, TADA2B, HIPK3, SLC10A3, FAM234B, PIP4K2A,
MKNK2, MED28, MTF2, REXO1, KLHL28, BLMH, ENTREP1, DUSP2, ABCC5, FRMD6, EIF3J, MYBL2, ARHGAP18, ATAD2B, EIF3CL, PPP3R1, ANKRD46, WEE1, ANKRD52, CEMIP2, GIGYF1, NSD2, STXBP5, KIAA1958, ZBED4,
SLC35D2, ZBTB47, RIC1, SOWAHC, RP1-130H16.18, TMEM245, IL6R, TGM4, KLF3, ELF4, TRAPPC14, TET3, EDEM1, TTC13, SETD5, COMMD2, SLC2A3, CHD7, RNF44, TMEM64, DCBLD1, CCDC50, ZBTB18, SPRY4, SLC19A2

Gene set: Sh-Trc Sh-Mir100Hg Triplex Negative GSE107717 1
Study: GSE107717
